# E2F4 KO MOUSE GSE11039 CREEDSID GENE 1167

Organism: Mus musculus
Source: Enrichr library TF Perturbations Followed by Expression
Set type: genes differentially expressed after knockdown, knockout, mutation or overexpression of the named gene
Resource: http://www.ncbi.nlm.nih.gov/geo/

Up-regulated or higher (210):
Aars1, Actg2, Actr3, Akap12, Aldoa, Ankrd1, Anln, Anp32b, Anxa3, Asns, Atf4, Atp5f1b, Atp5f1c, Atp5po, Atp6v0c, C1qbp, Cacybp, Calm1, Calr, Calu, Canx, Ccn4, Cct2, Cct5, Cct6a,
Cdh11, Chchd2, Ciapin1, Cks1b, Clic1, Clta, Cnih1, Col4a1, Col4a2, Crabp1, Csrp2, Cth, Ctsl, Cyb5r1, Dbi, Ddit3, Ddx1, Ddx39a, Ddx3x, Dhx15, Eef1b2, Eef1g, Efemp1, Eif1, Eif2s2,
Eif3c, Eif3f, Eif3i, Eif4a1, Eif4ebp1, Eif5, Eif5a, F2r, Fabp5, Fads1, Fasn, Fdps, Fkbp3, Flna, Flnb, Gapdh, Gask1b, Gdi2, Ghitm, Glrx3, Gnl3, H19, H2az1, Hmgcs1, Hmgn1,
Hsp90ab1, Hsp90b1, Hspa5, Hspa8, Hspa9, Hspd1, Htra1, Iars1, Idh1, Idi1, Ifrd1, Igf2, Igfbp2, Kpna2, Lasp1, Ldha, Lsm5, Manf, Mdh1, Mettl9, Mif, Morf4l1, Mrpl12, Mrto4, Msmo1,
Mthfd2, Myl12a, Naca, Nap1l1, Nars1, Ndufa12, Ndufc2, Ngdn, Npm1, Nsdhl, Nudc, Odc1, Oxct1, Pawr, Pdgfrb, Pfdn6, Pgam1, Pgk1, Phf10, Phgdh, Picalm, Plac8, Plod2, Pls3, Pop4,
Postn, Prmt1, Psat1, Psmb4, Psmc4, Psmd8, Psph, Lars1, Ran, Rars1, Rbm17, Rbm3, Rbmxl1, Rpgrip1, Rpl10a, Rpl11, Rpl13, Rpl13a, Rpl14, Rpl17, Rpl21, Rpl24, Rpl27, Rpl35, Rpl35a,
Rpl36al, Rpl4, Rpl7, Rpl7a, Rpl8, Rplp0, Rplp2, Rpn1, Rps10, Rps11, Rps12, Rps13, Rps15a, Rps2, Rps20, Rps24, Rps27a, Rps4x, Rps5, Rps7, Rps9, Rwdd1, S100a10, Sars1, Scpep1,
Serpinf1, Serpinh1, Set, Shmt2, Slc20a1, Slc25a3, Slc38a2, Slc3a2, Slc7a5, Snhg6, Snrpe, Snrpg, Acat2, Sox11, Spcs3, Sqle, Sqstm1, Srm, Stip1, Tars1, Tenm3, Tkt, Tmem126a, Tnmd, Tomm20,
Tpi1, Tuba1a, Tubb2b, Uba2, Ubc, Vim, Xpot, Ybx1, Ybx3, Ywhaq

Down-regulated or lower (334):
Fau, Rps28, Rtn4, Gnai2, Ahr, Rps26, Cox6b1, Tmem45a, Ptgr1, Psenen, Phldb2, Rsu1, Rnase4, Pten, Ppp4c, Cav2, Krtcap2, Lgals3, Slbp, Ephx1, Rpl36a, Wdr1, Plod3, Rhoa, Psmb2,
Psap, Ccn1, Clic4, Esd, Rpl39, Cggbp1, S100a11, Pomp, Arl6ip5, Pdpn, Loxl3, Timp2, Colgalt1, Serpine1, Nfix, H2bc13, Dynll1, Errfi1, Nedd4, Pgrmc1, Gstp1, Prr13, Myl9, Csrp1, Mtap,
Fbln2, Tbcb, Atp6v0e, Nfkbia, App, Mbnl1, Sgk1, Prdx2, Gpx4, Ptn, Gsto1, Tpm2, Gpc1, Klhl9, Srsf9, Efemp2, Ranbp1, Sumo2, Dnajb4, Prrx2, Ctsd, Dad1, Psmb5, H2ax, Jun,
Capg, Txnrd1, Hacd1, Ptgs2, Pcna, Tnfrsf1a, Tnfrsf12a, Cdipt, Aqp1, Tspo, Coxfa4, Rcn3, Ccl7, Tuba1b, Socs5, Wnk1, Grem2, Yap1, Col1a1, Pla2g4a, Col12a1, Frmd6, Ifitm2, Id3, Uqcrh,
Saraf, Emp1, Laptm4a, Col5a1, Amotl2, Osmr, Bicc1, Hexa, Rac1, Rpl39l, RPS4XP3, Hsbp1, Capn2, Dynlt3, Col6a1, Mmp2, Cox7a2l, Rabac1, Egr1, Csde1, Ctsb, Ltbp1, Tmed2, Tmem223, Rhoj,
Kdelr2, Hspb1, Man2a1, Fbn1, Cdc42ep3, Dusp1, Sh3bgrl3, Akr1a1, Rnd3, Cstb, Atp5f1e, Npc2, Nr4a1, Rpsa, Gng5, Prdx5, Arl3, Nqo1, Rpl6, Dap, Shisa5, Ufc1, Glipr1, Enc1, Polr2k,
Vcl, Cox6a1, Itm2b, Actr2, Cttn, Thy1, Ltbp2, Stat3, Rack1, Cd9, Msrb1, Lxn, Pkd2, Il1rl1, Col6a3, Vti1b, Map4k3, Rps23, Cxcl5, Gabarap, Prkcsh, Actb, Cmpk1, Atp5pf, Dnaja1,
Vkorc1, Rpl12, Selenow, Lox, Cd81, Morf4l2, Snx17, Capza1, Ost4, Bsg, Itm2c, Aebp1, Fst, Fth1, Pcolce2, Ereg, Sdc4, H2bc4, Lum, B2m, Cnn2, Lrp10, Tmed3, P3h4, Pla2g7,
Fkbp9, Myl6, Grem1, Dok1, Uba52, Cyp1b1, Tm4sf1, Mxra8, Mesd, Pfn1, Rhob, Cap1, Tpt1, Spp1, Cox4i1, Tmem98, Thbs1, Capzb, Gja1, Psma4, Timp1, Has2, Ccnd1, Myadm, Srp14,
Tuba4a, Prnp, Iqgap1, Ifitm3, Itgb5, Col1a2, Skp1, Inhba, Rps18, Junb, Col3a1, P4hb, Ak1, Atp5mk, Atp1b3, Gas1, Ndufa7, H1f2, Rnf149, Lgals1, Serpine2, Nme2, Ctnnb1, Ptges3, Fhl1,
Ckap4, Rpl22l1, Srsf5, Malat1, Cpe, Angptl2, Fn1, Mgp, Phlda1, Hnrnpab, Palld, Micos10, Gjb2, Plpp1, Rhoc, MT2A, Emp3, Igfbp4, Phlda3, Gadd45g, Grb14, Oaz1, Gpx1, Ercc1, Cnn1,
Pebp1, Arpc3, Anxa8, Cst3, F3, Rraga, Ucp2, Pfdn2, Col6a2, S100a4, Timm17a, Snap47, Sparc, Ecm1, Chmp5, Ndrg4, Nae1, Ccn5, Smoc2, Fbn2, Cyb5a, Sec61b, Zdhhc20, Golga7, Soat1,
Tceal9, Ccdc80, Ptx3, Ndufc1, Arpc5, Ier2, Cav1, Ptma, Ap1s1, Acta1, Ccnd2, Tnc, Cavin2, Bgn, Prdx1, Tgfb3, Prrx1, Id1, Xist, Psmb7, Ppbp, Arcn1, Lpp, Mrfap1, Capza2,
Basp1, Ugdh, Plpp3, Dstn, Dnm3os, Fxyd5, Rpl28, Ndufa13, Niban2

Study: GSE11039
